Gene set: EZH2
Organism: Homo sapiens
Source: Harmonizome dataset LINCS L1000 CMAP CRISPR Knockout Consensus Signatures
Set type: gene perturbation
Association: gene-gene associations by differential expression of gene A following perturbation of gene B
Measurement: gene expression by L1000 assay
enhancer of zeste 2 polycomb repressive complex 2 subunit. This gene encodes a member of the Polycomb-group (PcG) family. PcG family members form multimeric protein complexes, which are involved in maintaining the transcriptional repressive state of genes over successive cell generations. This protein associates with the embryonic ectoderm development protein, the VAV1 oncoprotein, and the X-linked nuclear protein. This protein may play a role in the hematopoietic and central nervous systems. Multiple alternatively splcied transcript variants encoding distinct isoforms have been identified for this gene. [provided by RefSeq, Feb 2011] (NCBI Entrez Gene Database, 2146)
Link: https://ncbi.nlm.nih.gov/gene/2146

Increased expression (249):
LSM5, CD200, IFITM1, IGFBP2, IFITM2, ENPP2, SRC, MTUS1, MAGEA3, RNASET2, LGALS13, CHEK2, MAP2K6, ATP9A, SORL1, HOXC6, MAGEA12, MT1H, AKAP7, IKZF1, SPRR3, EIF5A, MUC5B, ALDH1A3, IFITM3,
HSD11B1, GUCY2C, CP, MT2A, CD53, PSMB8, IFI27, SH3YL1, BAMBI, PSMD10, KLK6, CTSB, GSTZ1, MYO5C, SELL, MXRA7, KRT23, UXT, IFI6, ALDH7A1, CEACAM5, H1-0, LANCL1, CIAO3, MT1X,
PUF60, MT1HL1, PRPS2, CASP2, VWA8, RBM47, PTPN2, CXCR4, RESF1, TBC1D1, LYZ, ZNF586, CD93, NXT2, KBTBD11, MGST3, PLGRKT, TNFAIP3, ITM2C, ERAP1, EIF2S3, LUM, PLK1, CHCHD7, LYPLA1,
SLC37A4, CYFIP1, HAUS4, TRIM22, DEPTOR, LMO2, NR2F2, MAOB, PCNA, PEG3, SMAGP, TRAF3IP2, NFKB2, INSR, ZNF443, SETBP1, PLIN3, GNE, RTP4, MT1G, CLEC11A, MGP, NDRG2, SLC35A5, SPON1,
HNRNPL, IMPDH2, CLDN10, MRPL19, COX7A1, SIRT3, PURA, PLCB1, GPX2, EIF1AY, GRAMD2B, ASRGL1, SNRPE, PPP2R3C, PFDN4, MMP12, RUFY3, HS3ST1, C11orf71, PIGP, GALNT12, POLR1D, PLPP2, SERINC5, PHKA2,
SPON2, PHF11, LACTB2, ERGIC2, GABRP, SERPINB9, LMNB1, ICAM3, PTGES, HEPH, SEPHS1, NBR1, SNX10, IFI16, RCN2, FAR2, NRIP1, FGFR1, TBL1X, KBTBD2, TBXA2R, MRPS28, KRAS, MMP9, SIGLEC15,
PRKAG1, ELF1, NNMT, ELF3, CRYBG1, LY6E, CPS1, KRT18, NME5, DAAM1, TCF7, KDM5D, BHLHE41, C1S, MUC16, GSAP, APOBEC3B, MPZL2, GSTT1, CTSZ, TMX4, PEX2, SRPX2, FKBP9, AMPH,
ST6GAL1, MT1F, YWHAE, SPRY2, VEZF1, NREP, THYN1, TPM4, ERG, METRN, BTBD3, FKBP10, VCAM1, NAT1, GREB1, KLF9, RBMX, NHS, CYP3A5, NEK7, F8, ETNPPL, SLC24A1, DRAM1, CCL4,
PRKCH, CCL15, PART1, RBM3, LZTFL1, IL6R, ESD, CD69, MCTS1, UGT2B28, C8orf33, IER2, PRKCA, DLK1, KLK10, ARB2A, MKNK1, SLC46A3, TLE4, RPS4Y1, XAF1, JARID2, TSPAN5, H2AC25, NDUFV2,
SLC22A4, IMPA1, SRGN, COX16, MARCKSL1, ANKRA2, TIA1, EIF3K, CD9, NFIB, ZBTB10, VAMP5, GCA, VBP1, CHSY1, PGAM1, DHTKD1, USP18, CUL4B, NPTX2, MAPRE2, TMEM243, RBM7, KCNJ2

Decreased expression (248):
PEG10, AZGP1, CASP10, NVL, TUBB2A, GPX3, ID1, SLC7A7, CDC25B, TFPI2, CYBRD1, DEGS1, MAP7, GADD45A, COL4A5, CRISP3, GLS, BPHL, SLC1A1, SDC1, SERPINB8, LTF, GREM1, KRT7, COL9A2,
BASP1, CLGN, MYH10, FABP4, KRT81, CPE, TPSAB1, CD36, TUBA4A, ZFP36L1, CYP1B1, ZDHHC11, BLVRB, IPO13, TUBB6, CPVL, SCGB2A2, THBS1, CLDN1, PLXNB2, CEACAM6, ABCC3, COCH, GSTM3, NXN,
PDZK1IP1, HSPA1A, VNN1, CHAC1, TIMP3, DYNLL1, CES1, SGCE, HMOX1, RNH1, NCF4, PLXNC1, SCUBE2, CAMP, PLK2, HSPA6, STC1, ADH1B, CD52, POSTN, TGFB1, S100A14, PIEZO1, ZEB1, H2BC5,
STUB1, CDK11A, MLPH, PRG2, TIMM22, MEIS2, CDC42EP3, CDV3, STK38, CSF2RB, POLR2L, SAMD4A, S100A9, TLN1, WDR26, TNNT1, TWIST1, OGFRL1, GPC3, FAM117A, CXCL14, S100A7, PGC, HPSE, CALML5,
CLIP2, FGL2, ID3, TUBB2B, SFN, EZH2, IDE, PCSK2, CLCA2, SLC39A6, ABHD4, PTGER3, SCGB1D2, ELF4, AKR1C1, MAFB, CRYAB, FGR, CD40, SHB, H2BC12, UCHL1, HSPA4, ITGA2B, DENND1A,
ARHGAP29, NPY1R, PAWR, ARNT2, CSF1, PDGFC, AKR1B10, MICAL2, CYP24A1, ALDOB, SLC39A14, YARS1, SCO2, SKIC2, S100A6, HLA-DQA1, TNNC1, CYP51A1, KLK5, ITGAE, PSMD2, STXBP2, ROBO1, LRIG1, GBP1,
FOXE1, PER3, LOXL1, ORC1, KYNU, KCTD12, RTN3, ANXA3, CKM, SIDT2, FMO1, PTK2B, RGS16, C5AR1, DHDDS, UBASH3A, DPT, RXRA, GRB7, NCF1C, ATP2B1, ERBB3, KRT5, POLR2D, PLEKHO1,
PLA2G4A, INSM1, FLRT3, APOC1, EXT1, ACADVL, CUL3, REG1A, MAP1B, SFRP1, EPB41L3, DES, AKR1C3, MAP7D1, DLX2, RCHY1, LMO3, UBR4, H2BC9, GSE1, MARCHF6, PHF1, IER5, PON3, ARHGAP4,
TOMM40, CDCP1, ABCC5, DYSF, CXCL9, SPRED2, MYBL1, TCEAL2, AP1S2, ANK2, SLC43A3, SRPK1, LARP1, EIF5, EMP3, JAM2, NDUFS8, TNFRSF1B, CTSD, PLAAT1, ACOT9, CRELD2, INSL6, LIPF, CD300A,
IL10RA, PIP, ZNF395, SORT1, TRPV6, CNPY3, CDC20, NAMPT, CKAP4, STAM, TTLL7, PPP1R1A, CD37, IL11, JAG1, FBN2, UROD, PIK3CA, DNAJA3, NPEPL1, POFUT2, IFRD1, CCP110
